Set: SOD1(G93A mutant) Astrocytes Transgenic 3 days GSE49023
Species: Mus musculus
Database: Enrichr library RNA-Seq Disease Gene and Drug Signatures from GEO
Study: GSE49023
Set type: genes differentially expressed between conditions of a GEO RNA-seq study
Resource: http://www.ncbi.nlm.nih.gov/geo/

Up-regulated or higher (496):
6820431F20Rik 9330159F19Rik Abca1 Ablim1 AC149090 Actr2 Adam19 Adcy1 Adgrl1 Adgrl2 Aff4 Ago2 Ahi1 Ahnak Akap11 Akap12 Akap6 Akt3 Alcam Amotl2 Ank2 Ank3 Ankrd17 Anks1b Anxa2
Ap2b1 Apc App Arf1 Arf3 Arhgap26 Arhgap28 Arhgap36 Arhgef12 Arid5b Arl5a Armcx2 Astn1 Atf7ip Atp1a3 Atp6v0a1 Atp9a Atrnl1 Atrx AW551984 Azin1 B2m Bcat1 Bmpr2 Bod1l
Cacna1b Cacng4 Cacng5 Cadm1 Cadm3 Cald1 Calm2 Calm3 Camta1 Cbfb Cbl Ccdc50 Ccdc85a Ccdc88a Ccn1 Ccnd1 Ccnd2 Ccng1 Cd44 Cdc50a Cdk6 Cdkn1a Cds2 Cep170 Cers6
Clasp2 Clcn3 Clstn2 Cltc Cntn1 Col12a1 Col8a1 Cp Cpd Cpe Cpeb4 Crim1 Crmp1 Csf1 Csnk1d Ctnna2 Ctps1 Ctsb Cyfip2 Cyp1b1 Cyria D430019H16Rik Daam1 Dcaf7 Dclk1
Dcx Disp2 Dmxl2 Dnajc5 Dner Dpp10 Dpp6 Dpysl3 Dst Dstn Dync1h1 Dynll2 Eda2r Eeig2 Efr3a Egfr Eif4a2 Eif4g2 Elavl2 Elavl4 Enc1 Epb41l1 Ephb1 Eps8 Erc1
Erc2 Etnk1 Etv6 F3 Fabp7 Fam168a Fam168b Fam177a Farp1 Fat1 Fat3 Fbxw11 Fem1b Fgd4 Fgd5 Fn1 Foxp1 Fry Fryl Fst Fut9 G3bp2 Gabbr1 Gabrb3 Galnt17
Gap43 Gdi1 Gfra1 Glis3 Glra2 Glrx3 Gls Gm10182 Gm10240 Gm10288 Gm13370 Gm13414 Gm14305 Gm14416 Hectd4 Gm2026 Mtrnr2l7 Gm21769 Gm29216 Gm37515 Gm42927 Gm4631 Gm6483 Gm8797 Gmfb
Gnal Gnaq Gng2 Gnl3l Gprasp1 Gprasp2 Grb2 Gria2 Grin2a Grin2b Gsk3b H3f3a H3f3b Hap1 Herc1 Herc2 Hif1a Hivep2 Hnrnpa1 Hnrnpa3 Hs2st1 Hspa12a Hspa4l Ids Igf1r
Il6st Inpp5f Irgq Irs2 Itga7 Itgb8 Jak1 Jak2 Jam2 Jmjd1c Jun Kcnj2 Kcnq2 Kidins220 Kif1a Kif1b Kif2a Kif5a Kif5c Kifap3 Kitl Klf6 Klf7 Klhl23 Kmt2a
Ktn1 L1cam Lars2 Lats2 Lbh Ldha Lifr Lin7c Lpar4 Lrp1b Lrrc58 Lyst Macf1 Map1a Map1b Map2 Map2k4 Mapk1 Mapk6 Mapk9 Mapre1 Mapre2 Mapt Mb21d2 Mdm2
Meis2 Mfap3l Mgat5b Mllt3 mt-Atp6 mt-Atp8 mt-Co1 mt-Co3 mt-Nd3 mt-Nd4 mt-Nd5 mt-Nd6 Mtpn Mtss1 Mycbp2 Myh10 Myo5a Nap1l5 Nav1 Nbea Ncam1 Nckap1 Nedd4l Nefl Nefm
Negr1 Nek7 Nell2 Neo1 Nfasc Nipbl Nkain1 Nme2 Noct Nova1 Npepps Nptn Nrcam Nrg1 Nrp1 Nrxn1 Nsd3 Ntrk3 Nuak1 Oga Onecut2 Osmr Pacs2 Pafah1b1 Pag1
Pak3 Pank3 Pcdh17 Pcdh7 Pcm1 Pcnx1 Pde4b Peak1 Pebp1 Pfkfb3 Pfkp Pgam1 Pgk1 Pgm2l1 Pgs1 Phip Picalm Pigk Pign Pik3r1 Pip4k2b Pja2 Pkia Pls3 Plxna2
Plxna4 Plxnc1 Pogk Ppm1l Ppp2r2b Ppp3r1 Prepl Prkab2 Prkar1b Prkce Prnp Prph Prrc2b Prrc2c Pten Ptp4a1 Ptprg Ptprj Ptpro Pygb Rab2a Rab3c Rab5a Rab6b Ralgps2
Ranbp2 Rap1gds1 Raph1 Rbfox2 Rbms3 Rbpj Reep1 Reep5 Reg3b Ret Rev3l Rfx7 Rgs4 Rgs8 Rhoq Riok3 Rnf152 Rnf157 Rnf213 Robo2 Rock2 Rpl15-ps3 Rpl34 Rpl39 Rps14
Rtn1 Rtn3 Rtn4 Rufy3 Rybp Sacs Sbno2 Scarb2 Scn3a Scn3b Scoc Sdc3 Sdk1 Sec61g Serinc1 Serinc3 Serpina3n Sesn3 Setbp1 Setd2 Sh3bgrl Sh3glb1 Sh3pxd2b Shisa6 Slc22a23
Slc44a5 Slc4a8 Slc5a7 Sms Snap91 Snhg11 Snrpn Snx10 Snx27 Socs2 Socs3 Sox11 Spag9 Spast Sphkap Spin1 Spock3 Sptan1 Sptbn1 Srp54b Srrm2 St8sia2 Stat3 Stmn1 Stmn2
Stmn3 Stx7 Sulf1 Susd6 Sv2c Syt11 Syt4 Tanc2 Taok1 Tbc1d9 Tcaf1 Tenm1 Tet3 Tfrc Thbs2 Timp3 Tmem178b Tmem245 Tmod2 Tmsb4x Tnc Tnik Tnr Tomm20 Top2b
Trim2 Trim44 Trp53inp1 Tspan7 Tspyl4 Ttbk2 Ttc3 Tuba1a Tuba1c Tubb3 Tulp4 Tusc3 Txnip Uba52 Ubc Ube2v2 Ube3a Ubn2 Ubr4 Ubr5 Ubxn7 Uhmk1 Unc5c Usp22 Usp32
Usp34 Usp9x Utrn Vat1l Vcam1 Vcpip1 Vldlr Vps35 Vwa5a Wdfy3 Wdr26 Wnk1 Wsb1 Wwc1 Xpr1 Ywhab Ywhag Ywhah Zfp451 Zfr Zyg11b

Down-regulated or lower (498):
Oxct1, Atp1a1, Notch1, Cand1, Dlgap4, Phgdh, Prkar2a, Fbn1, Maged1, Psmd11, Ywhaq, Actn4, Rplp1, Atf6b, Ppp6r1, Mest, Spon1, Ahcyl, Atp5f1b, Pitrm1, Nisch, Gm8730, Ctnnb1, Anp32b, Asns,
Hmgn1, Galnt10, Hcfc1, Ldb1, Kpna2, Smarcc1, Acat2, Ddb1, Scd2, Ogdh, Shmt2, Amd1, Eif4g1, Hnrnpf, Mki67, Dcakd, Gnai2, Dag1, Gm14434, Mif, Clic4, Adgrg1, Eif4a-ps4, Tpm4, Rps5,
Laptm4a, Myl9, Col1a2, Eno1, Rpl17, Basp1, Hspa8, Spag5, Arhgdia, Zswim8, Canx, Hnrnpa2b1, H2az1, Flii, Myo10, Jund, Gm15772, Ntn1, Acly, Vangl2, Slc3a2, Gm12191, Cyb5b, Rack1, Prelid1,
Tomm40, Snd1, Elovl5, U2af2, Set, Pcdh11x, Mcm5, Tpt1, Cbx5, Prpf8, P4hb, Trim28, Rpa1, Rplp0, Hmgb1, Scd1, Sf3b4, Surf4, Ehd1, Bag6, Thbs1, Anxa6, Gm6863, Ccnb1, Slc1a3,
Rpl23a, Vat1, Hnrnpab, Vamp3, Morf4l1, Gabarap, Sumo2, Kif20a, Pdia6, Snrnp70, Gnb2, Ybx1, Fads1, Kbtbd11, Ubb, Nop56, Gars1, Rps3a1, Rpl36a-ps2, Cdk1, Txndc5, Rps20, Gm15500, Mybbp1a, Gapdh,
Atf4, Hnrnpk, Smarce1, Srsf3, Rps12l1, Gm12918, Eef1b2, Gm15459, Cemip2, Col4a2, Ccna2, Hnrnph1, Slc7a5, Fbn2, Ptbp1, Etf1, Arvcf, Gm9843, Rps16-ps2, Rgs3, Khsrp, Srsf1, Rps8, Adipor2, Atp6-ps,
Rpl10-ps1, Ppm1g, Macroh2a1, Sbk1, Ptma, Sparc, Ppia, Rps13, Supt5, Rpl19, Maz, Ly6h, Cdc42se2, Marcksl1, Plagl1, GM11518, Uba52rt, Hspa5, Tmsb10, Dhcr24, Nucleolin, Pxdn, Serf2, Fasn, Gm10175,
Timm23, Tead2, Kpnb1, Samd14, Gm10275, mt-Cytb, Tbc1d1, Mmp2, Dnajb11, Sec31a, Dennd5a, Phldb1, Pabpc1, Hnrnpc, Mknk2, Gm15427, Gpx1, Pgd, Rps10, Btg3, Eef1a1, mt-Nd4l, Rps27a, GM20390, Ccnd3,
Ran, H1f0, Lmnb1, Myh9, Gpt2, Hsp90b1, Rpl13, Nt5dc2, Cdk4, Fam171a2, Strn4, Col4a1, Pcbp4, Mdk, Taok2, Tkt, Tcf3, Ptms, Tmem123, Tln1, Gnas, Ahnak2, Tpm3, Fads2, Tmem254,
Gm28438, Fkbp4, Rpl29, Ddx39b, Ppp2r1a, Smarcc2, Shh, Csde1, Cartpt, Hdlbp, Ftl1, Rps28, Tubb5, Insig1, Dtx4, Dbn1, Rps2, Bex1, Tubb6, Gm6344, Aldoa, Tsc22d1, Uggt1, Serp1, Srsf6,
Iars1, Tnpo1, Tnks, Tbx2, Cyp51, mt-Nd2, Tmem94, Mcm2, Ctnnal1, Llgl1, Pcna, Rps15, Ssrp1, Cct3, Stip1, Fkbp8, Rpl10, Vim, Pdia4, Rhob, Tceal8, Srp54a, Map4k4, Vcp, Snrnp200,
Lama1, Cldn12, Traf4, Nes, Tsen34, Nono, Rpl6, Tmpo, Igfbp2, Prrc2a, Lgals3, Lrrn1, Cbx1, Rhoa, Fscn1, Sfrp1, Lamb1, Calr, Rpl13a, Ednrb, Med25, Vezf1, Rpl26, Pdia3, Rpl15,
Hmga2, Hnrnpu, Ewsr1, Rps6, Sema5b, Srebf2, Fubp1, Rps3a2, Rps25, Mrfap1, Eif3c, Ipo5, Bex3, Lrrc59, Atxn2l, Hyou1, Hnrnpdl, Actg1, Ube2o, Igfbp5, Rbm3, Sox3, Prdx1, Hsd17b12, Ppp1ca,
Rps27a-ps3, Megf10, Abcf2, Rps16, Hspd1, Ube2s, Hsp90aa1, Rpl18a, Hdac5, Myl6, Hnrnpl, Prpf19, Ttyh1, Npm1, Ganab, Ftsj3, Gm5537, Rai14, Mars1, Csrp1, Dctn1, Rpl30-ps9, Igfbp4, Flnc, Rsrp1,
Nap1l1, Tle5, Hnrnpa0, Cdc5l, mt-Nd1, Rps23, Ap2m1, Tpm1, Acta2, Fzd2, Gm10163, Rpl23, Ddr1, Ptprs, Arcn1, Psat1, Hnrnpm, Rpl11, Ppib, Sec61a1, Dnmt1, Psmc1, Ywhaz, Pald1, Mdh1,
Manf, Rps12-ps3, Uqcrq, Pcbp1, Rpn2, Map7d1, Hsp90ab1, Rbmxl1, Hdgf, Slc25a5, Eif3b, Phb2, Myo1c, Gm8355, Cap1, Psmc4, Tubb2a, Gm28661, Anapc5, Caprin1, Rpsa, Cycs, Serpinh1, Sf3b2, Rplp2,
Lman2, Sox2, Gm21092, Zfp966, Gm10076, Ckb, Sox4, Fstl1, Ddost, Eif4h, Flna, Hmga1b, Tuba1b, Fam120a, Hmgn2, Ptov1, Serbp1, Atp6v0c, Rpl9, Gm10052, Col1a1, Peg3, Csnk1g2, Aplp2, Rpl27a,
Eef2, Rpl8, Sqstm1, Coro1c, Slc38a1, Pabpc4, Pfn1, Smarca4, Gps1, Tufm, Ssr3, Lamp1, Mdh2, Cct5, Rpl27-ps3, Fgfbp3, Ctnna1, Nxf1, Rps26, Slc25a3, Uhrf1, Marcks, mt-Co2, Mid1ip1, Nid1,
Cdk2ap1, Fzd7, Tmem132a, Gtf2i, Rps4x, Rps9, Cfl1, Ddx5, Gdi2, Srsf2, Mcm6, Tubb2b, Col5a1, Psap, Rpl7a, Racgap1, Git1, Amfr, Ccn2, Gm5641, Rpl3-ps1, Actb, Nnat, Pkm, Ctbp1,
Ncbp1, Fth1, Rps23-ps1, Igf2bp1, Nasp, Clta, Tmbim6, Gm7536, Top2a, Mapk8ip1, Rrm1, Rpl4, Dlk1, Rcc2, Rpl36, Lrp2, Idh2, Cnn2, Srebf1, Rps7, Rps2-ps10, Lmna, Chchd2
